CPC004 HA1E 6H-digitoxin-10.0
Homo sapiens, Enrichr library LINCS L1000 Chem Pert

Set type: genes differentially expressed after treatment with a drug or compound
Resource: https://clue.io/

Up-regulated or higher (197):
FRY, AKR1C3, JPT2, KCND3, BTBD3, KIR3DL1, AKIRIN2-AS1, CENPS, RPL28, AQP1, TNFRSF11B, EIF4E, LMO4, TAF6, HNF4G, ATP11A, UTP14A, BNIP3, KCTD5, POLR1C, CERS4, EZH2, CTRL, APOE, CCDC30,
NOP14-AS1, LIMCH1, ATG12, DCAF11, ARHGAP28, ARID5B, YRDC, KIF14, LAP3, HOMER2, ULK2, GRM5, MRPL24, CCND2, PTMA, RAC2, NPAS2, CETN1, SH3BP5, LSM14A, CALU, LOX, DKK3, MARS1, PRNP,
DHRS7, NABP1, SMNDC1, AAK1, DDAH1, AKR1B1, IGKC, ATP5F1D, HNRNPAB, TAF1A, NRF1, MYOZ2, ATP2B3, CD244, AP2S1, PRKAG2, AKR1A1, ITGA2B, CA4, C11orf71, FAM234B, CACNG5, HUS1, BAHCC1, BEX4,
TMEM97, APOA1, KIF18B, RBPMS, EMC7, IL13RA1, CDT1, ANP32A, CDKN1C, CCDC59, APOO, NEMP1, KLRC3, OPRM1, ODAD2, CETN2, CFH, ATXN2L, EVL, CCL18, UBE2C, ACTG1, CLN8, GAPDH, NRP1,
HGD, NUSAP1, IKBKE, PSORS1C2, TMEM63A, GPR22, ALOX5AP, IPO5, OR2B2, FAM149B1, AASS, ITSN1, PPP1CA, BCL6, CHML, FDFT1, EED, HEMK1, KIF5C, PPIL2, CYTH1, GTF2H2B, PGRMC1, ZNF768, CCDC81,
PPP1R7, ABCA5, ACSF2, TBC1D1, AFF1, RAD51C, KCNQ2, ATF1, CA14, CLDN7, PHKB, LAMB4, HDAC6, ABCF2, NOTCH1, SYK, MATR3, ADCYAP1, RREB1, SLC26A1, HUNK, CST8, ALDH7A1, APOOL, XPNPEP2,
GJD2, CD44, PREPL, ABCA6, ANGPTL2, XBP1, ITM2B, ATP1A1, LPCAT4, MBNL1, CACNG4, DPM2, IVNS1ABP, ALDH3A1, PRCP, CARMIL1, BCLAF1, L1CAM, DDX28, ITCH, ELAVL1, DLX2, NPAS1, AMDHD2, CD24,
UBQLN2, AGO2, APOF, CHMP1B, RPAIN, TSKU, RAD50, HNRNPH3, BAP1, ATXN10, ZNF148, BLVRB, PPP1R26, OGFRL1, NPR2, LOXL3, LMCD1, GPR107, ACADL, ADAMTS7, SGF29, TMT1A

Down-regulated or lower (86):
CENPC, CDC45, TP53BP1, IGHM, NT5DC2, HBS1L, CREBZF, APRT, PAPPA2, SUGCT, ACAA1, ATXN7L1, HSPH1, PPP1R17, CD8A, TERF2IP, CYREN, SNHG20, LYRM1, ADH5, DCAF7, EMC8, PCM1, PKLR, FAP,
SOX11, CEP97, HSP90B1, CD86, MELK, FEV, BABAM2, BBS4, NUP133, RNPS1, FH, COL4A1, HLTF, CALM1, CHIC2, FOXO4, NUS1P3, COX5A, WASHC4, FBXL6, GRID2, PAK6, CRYZ, MAPKAPK2, PTK2B,
HLA-DRA, FASTKD2, FAM163A, HEBP1, RETREG2, RECK, CYP2W1, EML3, BIRC3, RREB1, NPEPL1, HFE, ZNF586, CANT1, ARPP19, KDSR, CLEC11A, CSPG4, EGFR, GFI1, DMAC2L, BSPRY, RPL18, DICER1, DOCK9,
GABPB1-IT1, NOSIP, H2BC8, ACKR1, REEP4, EPOR, MNAT1, CNPPD1, PIK3R4, PLXNA1, ADAM28
